# MRGPRF knockdown 96h HCC515

Organism: Homo sapiens
Source: Enrichr library L1000 Kinase and GPCR Perturbations
Set type: genes differentially expressed after knockdown, knockout, mutation or overexpression of the named gene
Resource: https://clue.io/

Up-regulated or higher (300):
ABCB11, ACSBG1, ADAM15, ADAM22, ADAM5, ADGB, ADIPOR2, AGPAT3, AIF1, AKIRIN2-AS1, ALOXE3, ANKEF1, APEX1, APOC3, ARG1, ARHGEF38, ARL4D, ATOH1, ATP1B4, ATP2A1, ATP2A3, ATP5F1C, ATP5MC2, ATXN2, AVEN,
AXIN1, B3GALT2, BCAM, BCL2L2, BICDL1, BIN2, BLZF1, BMP2, BMP5, BOK, BTBD7, C1orf21, C2orf68, CACNA1S, CACTIN, CARD8, CAV1, CAV3, CBLB, CCDC7, CCL27, CCN4, CCNE2, CDC34, CDC73,
CDH9, CFAP410, CFAP74, CLOCK, COL4A6, COPA, CP, CPD, CYSLTR1, CYTH2, DBP, DGKD, DHRS7, DIPK2B, DKFZP434C153, DLAT, DMD, DNAJC17, DNAJC3, DNPEP, DUT, EEF1AKMT2, EML1, EVI5, EXOC2,
F10, FABP3, FAM50B, FAM90A1, FCGR1A, FCGR1BP, FGF12, FGF23, FMO6P, FOXE1, FSD1, GATA4, GBX1, GH2, GHRHR, GIPR, GLP1R, GLP2R, GLRA3, GNAT1, GNGT1, GNL3L, GON4L, GPR173, GPR39,
GPRASP1, GREB1L, GREM2, GRHL2, GRIN1, GRK1, GRP, GRTP1, GSTM4, GTPBP10, GUCY2C, H1-4, H2AC15, H2BC17, H3C11, H4C7, HCG4, HCRTR1, HIF3A, HIRIP3, HMGCS1, HNRNPA3P1, HROB, HS3ST1, HS6ST1,
HSF4, HSPA12A, HSPB7, IGF2-AS, IL36R, INSIG1, IRS4, ITIH3, ITK, JAG2, JAK3, JRKL, KCNC4, KCNJ9, KCNQ4, KIAA0319L, KIAA1654, KIF24, KLF10, KLF12, KLK14, KRT35, LDLR, LINC00597, LLPH,
LMAN2, LMO4, LOC100130741, LOC100287590, LOC100505960, LOC155060, LOC399491, LRP4, LSS, LYL1, MAGEB3, MAPK8IP3, ME1, MEAK7, METTL25B, MFSD11, MOCS3, MRPS12, MRPS14, MTMR7, MTRF1, MVK, MYH7, MYH7B, MYL2,
MYO7B, NBR2, NCLN, NDUFS3, NEU2, NFYC, NHERF2, NSUN5, NSUN5P2, NTNG1, OAZ3, OLAH, OPRM1, OR2J2, OR7A17, OTOR, OVGP1, P2RX2, P2RX3, PAM, PCDHB17P, PCDHGA3, PDHA1, PFDN6, PGAM2,
PIK3R2, PIN1, PKD2L2, PLA2G2E, PLP1, PNN, POLRMT, PPP1R10, PPP1R3C, PRAMEF10, PRELP, PRKG2, PRLH, PRR4, PSMA7, PSORS1C2, PTDSS2, PUM3, PURG, PVT1, RAB35, RAP1GAP, RAPGEF1, RBP3, RERE,
REXO4, RNF5, ROPN1B, RORB, RPL10, RUNX1T1, SDHA, SEPTIN2, SETD6, SF3B1, SH2D3C, SHCBP1L, SHMT2, SIKE1, SIL1, SLC16A10, SLC25A13, SLC27A3, SLC6A12, SLIT1, SMAD6, SMYD2, SNRNP25, SNTG2, SNX29,
SPAG7, SPIDR, SPTB, ST6GALNAC2, ST8SIA3, SYCE1L, SYCP2, TAF1D, TAGLN3, TBX4, TCHH, TEF, TEX41, TH, TIA1, TIMM50, TMEM40, TNFSF11, TNS4, TP73, TRAIP, TRPC3, TRPC6, TRPM1, TRPM3,
TRPM8, TSHZ2, TTC21B, TTC22, TULP4, URB1, USP49, UTP14A, VARS1, WDTC1, XAF1, ZC3H3, ZFP30, ZIM2, ZKSCAN3, ZNF197, ZNF224, ZNF268, ZNF500, ZNF536, ZNF556, ZNF675, ZNF767P, ZNF804A, ZSCAN2

Down-regulated or lower (300):
ABHD6, ACACA, ACAD10, ACADS, ACOX3, ADAM12, ADAM20, ADAMTS13, ADH6, ADK, AGRN, ANGPT4, ANXA2P2, AP2M1, ARCN1, ARID4B, ARL3, ART1, ASAP3, ATP5PB, ATP6V0B, ATP6V1A, ATP6V1H, AUNIP, BCAP29,
BCAS2, BCLAF1, BET1, BFSP2, BIRC5, BMP6, BPTF, C10orf88, CABIN1, CACNA2D3, CAPRIN1, CCDC15, CCDC28B, CCDC69, CCDC87, CCNT1, CD3D, CD59, CD69, CDC25C, CDCA3, CDK12, CDR2, CDX1, CEACAM5,
CENPN, CETP, CHST11, CILK1, CLN6, CNKSR1, CNR1, COLQ, COPS4, COX10, COX17, COX7A2L, CROCCP2, CS, CSE1L, CSF1R, CSTF2T, CTNNA1, CTNNAL1, CYP20A1, DAB2, DDX43, DLC1, DNAJC16, DNMT1,
DOLK, EDEM1, EIF2S2, ELP3, ENOPH1, EOLA1, EPB41L1, ERLIN1, EXTL2, FAF2, FAM106A, FAM120C, FAM153A, FAM182B, FAM20B, FANCC, FBXO38, FLT3LG, FNBP4, FZR1, G6PC2, GADD45B, GALR3, GATB, GDF11,
GDI2, GFUS, GGA1, GORASP1, GPM6B, GPR50, GRIN2C, H2BC15, HAMP, HAUS2, HAUS6, HIF1A, HIKESHI, HLA-E, HMGXB3, HOXB9, HPCA, HPRT1, HUWE1, HYDIN, IFNAR2, IFT122, IGHV5-78, IL17RC, IL36RN,
IMPG2, INTS12, JMJD1C, KANSL2, KCNE5, KCNJ14, KIAA0232, KIAA0894, KPNA5, LAD1, LAMC1, LINC01565, LMNB1, LRP1, LRP10, LRRC37BP1, LRRFIP2, MAD2L1, MADD, MAFF, MAP3K19, MCM6, MELK, MFAP3, MICU1,
MNX1, MOSPD3, MPP2, MPRIP, MTA1, MTCL2, MTMR1, MYCT1, NCKIPSD, NDUFA9, NEURL1, NFX1, NKIRAS2, NME3, NNMT, NOL6, NR2F2, NRF1, NT5E, NTRK3, NUS1P3, OGFOD1, OPRL1, OXR1, PABPN1,
PALB2, PAN2, PARM1, PBX1, PBX2, PCDHB1, PCYT2, PDE8A, PHLPP1, PIAS3, PIGO, PLD1, PLGRKT, PLPP3, POGLUT1, POLDIP2, POLR2G, PP14571, PPARG, PPCS, PPFIA2, PPM1H, PPP1R11, PPP1R13L, PPP2R1A,
PPP3R1, PPP6C, PROZ, PRPF18, PRPF4, PTGER1, RAB27A, RANBP2, RCC1, RECK, RELA, RFX2, RGL2, RHEB, RHO, RPA4, RPL3, RPL37, RPL41, RPLP1, RPN1, RPS15A, RPS17, RPS27, RPS6,
RPS7, RXRB, RXYLT1, SAR1B, SCLY, SELENOF, SGK2, SH3BP1, SIRAL2, SLC17A5, SLC25A32, SLC35F6, SLC5A7, SLC6A6, SNRPD3, SOCS5, SPAG1, SPAG9, SPEF1, SRF, SRPRB, SRRM1, SSX5, ST13, STAG1,
STAM2, STEAP3, STX17, STX18, SUN1, TAAR5, TADA3, TBC1D16, TBC1D19, TBL2, TCP10L3, TDP2, TEAD4, TFPI, TMEM127, TMEM222, TMEM38B, TMEM51, TMLHE, TNR, TOP1, TPI1, TRAF1, TROAP, TRPV5,
TSPAN3, TTF1, UBAP2L, UBL4A, UIMC1, ULBP2, USP46, VLDLR, VOPP1, VPS33B, VPS9D1, WDR55, WWP2, YAF2, ZBTB7A, ZC4H2, ZCCHC10, ZCCHC4, ZFHX4, ZFP36, ZFP36L1, ZIC4, ZNF592, ZNHIT6, ZSCAN5A
